Organism: Mus musculus
Source: Enrichr library RNA-Seq Disease Gene and Drug Signatures from GEO
Set type: genes differentially expressed between conditions of a GEO RNA-seq study
Resource: http://www.ncbi.nlm.nih.gov/geo/

Up-regulated or higher (845):
Ly6m, 2200002D01Rik, Gpr15lg, 2900026A02Rik, Bnip5, Tmem238l, Coxfa4l3, Aacs, Abat, Abcc3, Abcd3, Abcg2, Abhd2, Acadl, Acads, Ace, Ace2, Aco2, Acox1, Acp5, Acsl5, Acsm3, Actb, Actg1, Actn4,
Actr1a, Actr2, Actr3, Adamts15, Adcy6, Add1, Adgra3, Adgrg7, Adh1, Adipor1, Adipor2, Agr2, Ahcy, Ahcyl2, Ahnak, AI661453, Ak3, Akap13, Akr1a1, Akr1b8, Alas1, Aldh1a1, Aldh1a3, Aldh1l1, Aldh2,
Aldoa, Amd1, Ankrd13a, Anks4b, Ano1, Anpep, Anxa1, Anxa11, Anxa2, Anxa3, Anxa7, Anxa8, Aoc1, Ap2m1, Apoa1, Apoa4, Apol10a, Aqp4, Aqp8, Arcn1, Arf1, Arf4, Arf6, Arhgdia, Arl1,
Arpc1b, Arpc2, Arpc3, Arpc5, Arrdc4, Asah1, Atf4, Atp10b, Atp11b, Atp12a, Atp13a3, Atp1a1, Atp1b1, Atp2a3, Atp2c2, Atp5f1a, Atp5f1b, Atp5f1d, Atp5mc1, Atp5mc3, Atp5pb, Atp6v0a2, Atp8b1, Atp9a, B3galt5,
B3gnt3, B3gnt5, B3gnt7, B4galnt1, B4galnt2, B4galnt3, B4galt1, BC030870, Bcas1, Iglv1, Brd2, Bsg, Btnl5-ps, C1galt1, Cracd, Nhsl3, Ca4, Cab39, Calm1, Calm2, Calm3, Calr, Camk2n1, Cant1, Canx,
Cap1, Capg, Capn13, Capn5, Capns1, Capza2, Capzb, Casp7, Cast, Ccdc93, Ccl28, Ccn3, Ccna2, Ccnd2, Ccni, Cd177, Cd24a, Cd2ap, Cd38, Cd55, Cd63, Cd82, Cd9, Cdc42, Cdc50b,
Cdh1, Cdh17, Cdhr2, Cdhr5, Cdkn1a, Cds1, Cdx1, Cdx2, Ceacam1, Ceacam20, Cela1, Cfl1, Cftr, Cgnl1, Chchd2, Chd9, Chmp2b, Chmp4c, Chp1, Chp2, Chst4, Cib1, Ckmt1, Clca1, Clca3b,
Clca4a, Clca4b, Clcn2, Cldn15, Cldn3, Cldn7, Cldn8, Clec2h, Clic1, Clic5, Clic6, Clint1, Clmn, Clrn3, Cltc, Cmpk1, Cmtm4, Cmtm6, Cnnm4, Col3a1, Copb2, Coro1b, Coro1c, Coro2a, Cox5a,
Cox5b, Cox6a1, Cox6b1, Cox7b, Cox8a, Cpd, Cps1, Cpt1a, Creb3l1, Crip1, Crk, Cs, Ctdsp2, Cth, Ctnna1, Ctnnb1, Ctnnd1, Ctss, Cttn, Cux1, Cxadr, Cxcl5, Cyb5b, Cyc1, Cyp2c68,
Cyp2d34, Cyp2d9, Cyp4f14, Cyp51, Cystm1, Dag1, Dbi, Ddost, Degs2, Dgka, Dhcr24, Dhrs9, Dnaja1, Dnajb1, Dnajb11, Dnajc10, Dnajc5, Dnm2, Dok4, Dpep1, Dpp4, Dsc2, Dsg2, Dsp, Dst,
Dstn, Duox2, Duoxa2, Dynll1, Edem3, Eef2k, Eeig1, Efhd2, Efnb2, Eif2s2, Eif4a1, Eif4a2, Eif4g1, Eif4g2, Eif5a, Eif6, Elf3, Elovl7, Emp1, Endod1, Eno1, Epb41l4b, Epcam, Eps8, Eps8l2,
Eps8l3, Erbb2, Erbb3, Erbin, Erlin1, Esrp1, Esyt2, Etfa, Ethe1, Etl4, Ezr, F11r, Fa2h, Fabp2, Fam234a, Fam3b, Fam3d, Fam8a1, Far1, Fasn, Fbxo32, Fcgbp, Fdft1, Fdps, Fer1l6,
Fermt1, Fgfbp1, Fhl1, Fkbp4, Fkbp5, Flnb, Fos, Ftl1, Fuca1, Fut2, Fut9, Fzd5, Gale, Galnt12, Galnt7, Gapdh, Gas6, Gcnt1, Gcnt3, Gda, Gfpt1, Ggh, Gipc2, Gk, Gm10123,
Gm28661, Gm8730, Gvin-ps3, Gm9625, Gmds, Gna11, Gna14, Gnai3, Gnas, Gnb1, Gnb2, Gne, Gng12, Golm1, Golph3l, Gpa33, Gpr137b, Gprc5a, Gpx1, Gpx2, Gsdmc2, Gsdmc3, Gsdmc4, Gsdmcl2, Gsdmd,
Gsn, Gstm1, Gsto1, Gstp1, Guca2a, H2-D1, H2-K1, H2az1, H2bc4, Hba-a1, Hba-a2, Hbb-bs, Hdac1, Hdlbp, Hepacam2, Heph, Herpud1, Hexb, Hif1a, Higd1a, Hint1, Hk1, Hk2, Hmgb2, Hmgcr,
Hmgcs1, Hmgcs2, Hnf4a, Hnrnpa2b1, Hnrnpab, Hnrnpm, Homer2, Hoxb13, Hoxd13, Hsd11b2, Hsd17b2, Hsd3b3, Hsp90aa1, Hsp90ab1, Hsp90b1, Hspa1a, Hspa1b, Hspa5, Hspa8, Hspd1, Hsph1, Hyou1, Id1, Idi1, Ifi27l2b,
Ifit1bl1, Ifngr1, Igha, Ighg1, Ighv1-34, Ighv2-6, Ighv7-3, Igkv1-110, Igkv10-96, Igkv14-111, Igkv3-12, Igkv3-4, Iglc1, Iglc2, Iglv2, Il13ra1, Il18, Ildr1, Insig1, Ipmk, Iqgap1, Iqgap2, Irf1, Irf7, Itga3,
Itgb4, Itih5, Itm2b, Itpk1, Itprid2, Ivns1abp, Jpt1, Jun, Jund, Jup, Kcnk5, Kctd10, Kif1c, Klc4, Klf10, Klf3, Klf4, Klf5, Klf6, Kmt5a, Kpna2, Krt18, Krt19, Krt20, Krt36,
Krt7, Krt8, Lad1, Lama3, Lamb3, Lamc2, Lamp1, Lasp1, Ldha, Ldlr, Letm1, Lgals3, Lgals4, Lgals9, Lgr4, Lhfpl2, Lima1, Limk2, Litaf, Lmna, Lmo7, Lpgat1, Lrp10, Lrrc19, Lrrc59,
Lrrfip1, Lss, Lurap1l, Ly6g, Ly6a, Lypd8, Lypla1, Mal2, Mall, Manf, Maoa, Map2k1, Mapk13, Mapk3, Max, Mboat1, Mcl1, Mep1a, Mep1b, Mfsd6, Mgam, Mgam2-ps, Mgat4a, Mgat4c, Mgst3,
Mier3, Misp, Mki67, Mkrn1, Mlec, Mlph, Mmp15, Mpst, Mptx1, Mpzl2, Ms4a8a, Msmo1, mt-Co2, mt-Cytb, mt-Nd2, mt-Nd4, Mt1, Mttp, Muc1, Muc13, Muc2, Muc17, Muc3a, Muc4, Mvp, Mxd1,
Myh14, Myl12b, Myl6, Myo15b, Myo1a, Myo1d, Myo5b, Myo5c, Myo6, Myo7b, Nadk, Naip1, Naip2, Naip6, Nans, Nckap1, Ndrg1, Ndrg2, Net1, Neurl3, Nherf1, Niban2, Nos2, Nox1, Nr1d1,
Ca1, Nt5e, Nucb1, Nudt4, Nupr1, Nus1, Nxpe2, Nxpe4, Odc1, Oxct1, P4hb, Parm1, Parp12, Pdcd6ip, Pde7a, Pde9a, Sis, Pdia3, Pdia4, Pdia6, Pdlim1, Pdxdc1, Perp, Pfkl, Pfn1,
Pgap6, Pgd, Pgk1, Pglyrp1, Phgr1, Gpi1, Pkm, Pla2g4c, Plac8, Plcb3, Plec, Plekha6, Plekhb2, Plet1, Plp2, Plpp2, Pls1, Plxnb2, Pmm2, Pmp22, Postn, Ppia, Ppib, Ppp1ca, Ppp1r15b,
Ppp1r1b, Ppp2ca, Ppp2r1a, Prdx1, Prdx6, Prelid1, Prelid3b, Prkcd, Prom1, Prr13, Prss30, Prss32, Psen1, Ptbp1, Ptma, Ptp4a1, Ptp4a2, Ptprh, Pttg1ip, R3hdm4, Rab11a, Rab15, Rab1a, Rac1, Rad21,
Rapgefl1, Rasef, Rbp2, Rdh16, Reg3b, Reg3g, Reg4, Rep15, Ret, Rfk, Rflnb, Rhoa, Rhob, Rhoc, Rhpn2, Rnasel, Rnf128, Rnf186, Robo2, Rock2, Rpl30, Rpl9, Rpn1, Rpn2, Rps2,
Rrbp1, Rsrp1, S100a10, S100a11, S100a14, S100a16, S100a6, Saa1, Sack1e, Sack1h, Sat1, Satb2, Scamp1, Scamp2, Scd2, Scin, Sdc1, Sdcbp2, Sec61a1, Selenbp1, Selenop, Sema4a, Sema4g, Serinc2, Serp1,
Serpinb1a, Serpinb5, Serpinb6a, Sfn, Sgk2, Sgpp2, Sh2d4a, Sh3bgrl2, Shisa5, Shroom3, Slc13a2, Slc15a1, Slc16a1, Slc16a5, Slc20a1, Slc25a10, Slc25a3, Slc25a5, Slc26a2, Slc26a3, Slc31a1, Slc35a2, Slc35a3, Slc35c1, Slc35f5,
Slc36a1, Slc37a2, Slc38a2, Slc39a11, Slc39a4, Slc3a1, Slc40a1, Slc44a1, Slc44a4, Slc4a7, Slc5a1, Slc5a8, Slc60a1, Slc67a1, Slc6a14, Slc6a8, Slc9a3, Slc9d1, Slpi, Smad4, Smagp, Smim24, Smpd3, Smpdl3a, Sorl1,
Sort1, Specc1l, Spink1, Spink4, Spint1, Spint2, Sppl2a, Sprr2a2, Sprr2a3, Sptbn1, Sptlc2, Sptssb, Sqle, Sqor, Sqstm1, Sri, Srxn1, Ssr3, St14, St3gal3, St3gal6, St6galnac6, Stard10, Stard4, Stk25,
Stom, Sult1b1, Sult1d1, Sval1, Tagln2, Taldo1, Tax1bp1, Tax1bp3, Tfcp2l1, Tff3, Tfrc, Tgm2, Tgm3, Tgoln1, Thbs4, Tinagl1, Tjp3, Tkt, Tm9sf2, Tm9sf3, Tm9sf4, Tmbim1, Tmbim6, Tmc4, Tmcc3,
Tmed10, Tmed2, Tmem127, Tmem164, Tmem183a, Tmem45b, Tmigd1, Tmprss2, Tmsb4x, Tmt1b, Tnfaip1, Tnip1, Tnip3, Tns4, Tob1, Top2a, Tpcn1, Tpd52, Tpi1, Tpm3, Tpm4, Tppp, Tpt1, Trak1, Trim25,
Trp53i11, Trp53inp2, Tspan1, Tspan13, Tspan15, Tspan8, Tspo, Ttc39a, Tuba1b, Tuba1c, Tubb4b, Txn1, Txndc5, Txnip, Txnrd1, Ubb, Ubc, Ube2d3, Ucp2, Ugp2, Ugt1a6a, Ugt1a7c, Uqcrc2, Uqcrfs1, Vasp,
Vcp, Vdac1, Vdac2, Vdr, Vil1, Vipr1, Vsig10, Wdfy1, Wdr1, Wfdc2, Xbp1, Ybx1, Ywhae, Ywhah, Ywhaz, Zbtb7a, Zdhhc13, Zfp36l2, Zg16

Down-regulated or lower (888):
Bltp2 Bkgd Elapor1 Gvin5 A4gnt Abat Abca1 Abcb1a Abcc2 Abce1 Abhd2 Ablim1 AC149090 Ace Ace2 Acly Acsl5 Acss2 Acta2 Actb Actg2 Actn1 Adam10 Adamdec1 Adcy6
Adcy8 Add3 Adh1 Adh5 Ago1 Ahcy Ahcyl2 AI854703 Alas1 Aldh1a1 Aldh1b1 Aldh1l1 Aldh2 Aldob Alox12 Ang4 Ankrd17 Ano6 Anp32a Anpep Anxa4 Aoc1 Apcdd1 Aplp2 Apoa1
Apoa4 Apob Apoe App Aqp1 Aqp8 Arhgap45 Arhgef1 Arhgef12 Arhgef26 Arrb1 Atp12a Atp1b1 Atp2a2 Atp2b4 Atp5f1a Atp8b1 Atrn Atrx Avil Axin2 B2m B3gnt6 B3gnt7 B4galnt1
B4galnt2 B4galnt3 B4galt1 Baz2a Bclaf1 Bgn Birc6 Iglv1 Bsg Btg1 C3 Ca3 Cald1 Calr Camk1d Canx Caprin1 Cav1 Cavin1 Cbl Cbx6 Ccl21a Ccn3 Ccnd2 Ccng1
Ccni Cct2 Cct3 Cct5 Cct8 Cd177 Cd22 Cd24a Cd44 Cd74 Cd79a Cd79b Cd81 Cd9 Cdc50b Cdh13 Cdk4 Cds2 Cdx2 Ceacam10 Cela1 Cers6 Ces1d Ces2a Ces2c
Ces2e Cfb Cfd Cfi Cfl1 Cftr Cgref1 Chd3 Chd4 Chpt1 Ckap4 Ckb Ckmt1 Clca4b Clcn3 Cldn15 Cldn2 Cldn4 Clic6 Clint1 Clmn Cltc Clu Cmah Cmtm4
Cnn1 Cnn3 Col12a1 Col18a1 Col1a1 Col1a2 Col3a1 Col4a1 Col4a2 Col5a2 Comt Copa Copg1 Coq8a Coro1a Cox7a2l Cp Cpe Cps1 Cpt1a Csde1 Csrp1 Ctdsp2 Ctnnb1 Ctsa
Ctsb Ctsd Ctsl Ctss Cxcl12 Cxcl14 Cyb5b Cyp2c55 Cyp2c65 Cyp2c68 Cyp2d10 Cyp2d12 Cyp2d34 Cyp4f14 Cyp4f16 Cyp51 Nopchap1 D630039A03Rik Dcaf8 Dcn Ddb1 Ddit4 Ddx17 Ddx21 Ddx3x
Ddx5 Defa2 Defa24 Defa3 Defa5 Deptor Des Dhx9 Dio1 Dkk2 Dmbt1 Dmpk Dnajc10 Dpep1 Dpp4 Dusp11 Dync1h1 Dynll2 Eef1a1 Eef1b2 Eef1g Eef2 Eif2s2 Eif3a Eif3b
Eif3c Eif3f Eif4a1 Eif4a2 Eif4b Eif4g1 Eif4g3 Eno1 Eno3 Enpep Epas1 Eprs1 Erbb3 Erdr1x Erich3 Etl4 Ets1 Ets2 Etv5 Exoc4 Fabp1 Fabp2 Fads1 Fads2 Fam234a
Fam8a1 Fasn Fbln1 Fbxl3 Fbxo32 Fcgrt Fdps Fgfrl1 Fhl1 Fkbp4 Fkbp5 Flna Fn1 Fnbp1 Fndc1 Fryl Fstl1 Fth1 Ftl1 Fus Fut4 G3bp2 Galnt4 Ganab Gapdh
Gars1 Gas6 Gcnt3 Gfpt1 Ggh Ggt1 Gls Defa35 Gm10123 Gm10275 Gm10359 Atp6-ps Uba52rt Gm12191 Gm12671 Gm12895 Gm12896 Defa30 Gm15500 GM15662 Mtrnr2l7 Gm21092 Gm28661 Gm29216 Gm5641
Gal3st2c Gvin-ps3 Gm9843 GM9864 Gne Gpcpd1 Gpd1 Grem1 Grn Gsdmc2 Gsdmc3 Gsdmc4 Gsdmcl2 Gsn Gstp2 Gtf2i Gusb Gvin1 H2-Aa H2-Ab1 H2-Eb1 H2-K1 H2-Q2 H2-T23 H2az1
H3f3b Hacd3 Hao2 Hbb-bs Hcfc1 Hdac1 Hdac5 Hdlbp Hectd1 Heg1 Herc2 Hes6 Hexb Higd1a Hmgb2 Hmgcr Hmgcs1 Hmgcs2 Hmgn1 Hnrnpa1 Hnrnpa2b1 Hnrnpab Hnrnpd Hnrnpdl Hnrnpf
Hnrnpk Hnrnpm Hnrnpu Hook1 Hoxb13 Hp Hsp90aa1 Hsp90ab1 Hsp90b1 Hspa5 Hspa9 Hspd1 Htra1 Huwe1 Hvcn1 Hyou1 Iars1 Ibtk Ide Ifitm1 Ifitm2 Ifitm3 Igf1 Igf2r Igfbp3
Igfbp4 Igfbp5 Igfbp7 Igha Ighd Ighg1 Ighg2b Ighm Ighv1-12 Ighv1-53 Ighv1-54 Ighv1-64 Ighv1-72 Ighv1-80 Ighv1-82 Ighv10-1 Ighv10-3 Ighv14-2 Ighv2-9-1 Ighv5-16 Ighv6-3 Ighv9-3 Igkc Igkv1-110 Igkv1-117
Igkv15-103 Igkv10-96 Igkv12-44 Igkv12-46 Igkv14-111 Igkv14-126 Igkv17-121 Igkv3-2 Igkv3-4 Igkv4-53 Igkv4-59 Igkv4-61 Igkv4-91 Igkv5-48 Igkv6-15 Igkv6-32 Igkv8-24 Igkv8-27 Igkv8-30 Iglc1 Il18 Il1rl1 Insig1 Ipo5 Irag1
Irf2 Itgb1 Itih5 Itln1 Itm2c Itpr1 Itpr3 Ivns1abp Jchain Kcnk5 Kif13b Kif1b Kif5b Kitl Klf5 Klhl24 Kmt2a Kmt2e Kpnb1 Krt18 Krt23 Lamb1 Lamc1 Lamp2 Laptm4a
Laptm5 Larp1 Lars2 Lbh Lcn2 Lcp1 Lct Ldha Leng8 Lgals2 Lgals3bp Lgals9 Lgmn Lgr4 Lgr5 Loxl2 Lpl Lpp Lrp1 Lss Ltbp4 Ly6e Lyz1 Lyz2 Macf1
Maged1 Mat2a Mbnl1 Mdm4 Mecom Tmt1a Tmt1a2 Mfge8 Mgam Mgat4a Mki67 Mkrn1 Mllt6 Mme Mmp10 Mmp13 Mmp14 Mmp2 Mmp7 Mmp9 Morf4l1 Mprip Mptx1 Ms4a1 Msn
mt-Atp6 mt-Atp8 mt-Co1 mt-Co2 mt-Co3 mt-Cytb mt-Nd1 mt-Nd2 mt-Nd4 mt-Nd4l mt-Nd5 mt-Nd6 Mt1 Mttp Muc2 Muc4 Mybbp1a Mycbp2 Myh11 Myl9 Mylk Myo7b Naaladl1 Naca Nap1l1
Nars1 Ndrg1 Ndrg2 Ndrg3 Nedd4 Nedd9 Neo1 Neu1 Nfe2l1 Nfe2l2 Nhsl1 Nisch Nkd1 Noct Nomo1 Nono Nop53 Notum Npc2 Npm1 Ca1 Ca2 Nr3c2 Nrip1 Nrp2
Nucleolin Nudt4 Numa1 Nupr1 Nxpe2 Oat Ogn Ogt Onecut2 Oxct1 P4hb Pabpc1 Pam Pax5 Pbld2 Pbxip1 Pcbp2 Pck1 Pcna Pcsk9 Pcyox1 Pdcd4 Pde5a Pde7a Sis
Pdgfra Pdia3 Pdia4 Pdia6 Pdxk Pfkl Pgam1 Pgk1 Pgm1 Pgm2l1 Pgm5 Phlda1 Phldb1 Picalm Gpi1 Pigr Pik3r3 Pink1 Pkm Pla2g2a Plat Plbd1 Plcb3 Plce1 Plet1
Pnliprp1 Pnpo Polr2a Postn Ppia Ppib Ppp1cb Ppp1cc Ppp1r12b Ppp1r1b Ppp6r1 Prap1 Prdx2 Prdx6 Prelp Prex2 Prkar1a Prkg2 Prox1 Prpf8 Prrc2a Prrc2b Prrc2c Prss23 Psap
Ptgr1 Ptgs2 Ptk7 Ptma Ptn Ptprc Ptprf Ptprj Ptpro Ptprs Pttg1ip Rab3gap1 Rack1 Ran Rapgefl1 Rbbp7 Rbm3 Rbp2 Rdh10 Rdh9 Reg3b Reg3g Reg4 Retnlb Retreg1
Rgs5 Rnase4 Rnasel Rnf149 Rnf213 Rnf43 Robo1 RP23-402O17 RP24-560O24 Rpl10-ps3 Rpl10a Rpl10a-ps1 Rpl13 Rpl13a Rpl14 Rpl17 Rpl18 Rpl18a Rpl19 Rpl21 Rpl22 Rpl23 Rpl23a Rpl26 Rpl3 Rpl32
Rpl35a Rpl37a Rpl39 Rpl4 Rpl6 Rpl7 Rpl7a Rpl8 Rpl9 Rplp0 Rpn1 Rpn2 Rps10 Rps11 Rps14 Rps15 Rps15a Rps17 Rps18 Rps23 Rps24 Rps27 Rps27a Rps3 Rps3a1
Rps4x Rps5 Rps6 Rps7 Rps8 Rps9 Rpsa Rsrp1 S100a9 S100g Saa1 Saa3 Samhd1 Scamp1 Scd1 Scd2 Scube1 Sdc1 Sdc4 Selenop Sema3c Sema4g Sema5a Sema7a Serinc3
Serinc5 Serp1 Serpina3n Serpine2 Set Setd7 Sf3b1 Sgk1 Shisa2 Sike1 Slc12a2 Slc12a6 Slc15a1 Slc1a4 Slc1a5 Slc20a1 Slc25a20 Slc25a36 Slc25a4 Slc26a2 Slc26a3 Slc30a10 Slc30a2 Slc36a1 Slc37a2
Slc38a1 Slc38a4 Slc38a6 Slc39a8 Slc3a1 Slc40a1 Slc41a1 Slc43a2 Slc44a1 Slc46a1 Slc5a1 Slc5a6 Slc60a1 Slc6a14 Slc6a4 Slc6a6 Slc7a8 Slc9a2 Slc9a3 Smarca4 Smarcc1 Smg1 Smim24 Smoc2 Smpdl3a
Smtn Snd1 Snrnp200 Snx5 Son Sord Sorl1 Sort1 Sox4 Sparc Sparcl1 Spib Spink4 Spock2 Spop Sptbn1 Srebf1 Srp54b Srrm2 Srsf5 Ssr3 Ssrp1 St3gal4 St3gal6 Stim1
Stra6 Sult1a1 Sun2 Svil Sycn Synm Sypl1 Tagln Tax1bp1 Tbx3 Tcf12 Tcf4 Tcn2 Tcp1 Tenm4 Tfrc Tgfbr2 Tgm3 Thbs1 Thbs2 Thra Timp2 Timp3 Tkt Tln1
Tmem176a Tmem176b Tmem245 Tmem45b Tmigd1 Tmtc4 Tnc Tnfrsf11b Tnfrsf19 Tnks2 Tnni1 Tnpo1 Tns1 Tns4 Top2a Tpi1 Tpm1 Tpm2 Tpt1 Tpt1-ps3 Trak1 Trf Trim28 Trp53i11 Trp53inp1
Tsc22d1 Tspan12 Ttc3 Ttc39b Tuba1a Tuba1b Tubb5 Txndc5 Uba1 Ubb Ubc Ucp2 Ugdh Uggt1 Usp22 Usp9x Vars1 Vcp Vdr Vim Vmp1 Vsig10 Vwf Wdr6 Wdtc1
Wfdc2 Wif1 Wnk1 Xbp1 Xdh Xpr1 Xrn2 Ywhaq Zan Reg1 Zfand5 Zfp106

Set: CFTR Colon Knockout GSE76095
Study: GSE76095
